# S1PR2

Organism: Homo sapiens
Source: Harmonizome dataset CM4AI KOLF21J CRISPRi Gene Perturbation Atlas
Set type: gene perturbation
Association: gene-gene perturbation associations by differential expression of gene A following perturbation of gene B
Measurement: gene expression by RNA-seq

sphingosine-1-phosphate receptor 2. This gene encodes a member of the G protein-coupled receptors, as well as the EDG family of proteins. This protein participates in sphingosine 1-phosphate-induced cell proliferation, survival, and transcriptional activation [provided by RefSeq, Jul 2008] (NCBI Entrez Gene Database, 9294)

Increased expression (211):
KLRF1, TTC36, GTF2A1L, TSKS, LMOD2, CD300LF, TTC9B, GABRA4, HTR3C, ZAR1L, ATXN7L2, PTH, MAPK11, C11orf91, LY96, PRH2, ZPBP, CIMIP4, MAGED4, RHOJ, SQOR, DAW1, ITIH2, MAGEA2, RNF133,
MYO1G, OR52A5, DDN, SCN2B, THEMIS, ZNF503, PDE6C, LILRA2, SOX1, ATP6V1B1, NKX3-2, CPB1, MBD3L3, PAX9, ARPP21, OR1L6, C3orf22, CA7, CXCL2, BIRC7, MSI1, OXT, IL2RA, OTUD6A, KCNJ1,
SPRR1B, C11orf87, BMP5, OLIG3, RLBP1, DEFB1, CCDC187, TOMT, TMEM275, CCN3, CFAP65, SPMIP7, HAO2, PTH1R, MPIG6B, H2BC3, FAM237A, LINC02268, CIMIP3, H3C14, ODAPH, DEFB131B, ATP5MGL, GARIN1A, CLDN16,
CYP21A2, C9, CCR7, CCR3, RASAL3, PLEKHA1, SCRT1, MSX2, LDHAL6B, C6, PGA5, FMO2, CEACAM6, SMLR1, TMPRSS7, TREX2, TRMT1L, LTF, PABPC1L2B, FAM240C, ABCA3, GOLGA6B, KISS1, STIM1, IL9R,
IHH, FZD1, ITGB2, CARD9, PLGLB2, ZC3H12D, EPO, CST7, CMPK2, HTR1B, SLITRK1, ACSM4, WNT7A, FOSB, WFDC5, SLC32A1, GOLGA6D, CALHM1, AQP7, ADORA3, ZNF541, F2RL3, CLEC4G, GABRR3, PALMD,
CMTM5, MAGEB17, DRD3, DLX3, LHX3, TAS2R42, SGCG, TAS2R41, CD180, PRSS21, ABRA, NPM2, SRD5A2, NPR3, SOSTDC1, SOST, PPP1R3G, DHRS9, KRTAP2-3, RIIAD1, TDO2, UPP2, VMO1, OR14A16, APOL1,
PPY, KIAA1755, BPIFC, CDH26, SKIDA1, ACADSB, MCAT, ECEL1, CPSF2, PLXDC2, CFAP92, EEA1, SMARCAL1, INSL3, SPRY3, SRC, BCL7C, CLCN3, BRF1, JAK1, SH2D6, SIRT1, SRP9, P3H2, TAOK2,
PLXNA4, RIPPLY3, VANGL2, CYFIP2, CITED1, MAP3K1, PDIA4, ZSCAN1, ATP8B4, STX5, HK2, PLAC8L1, ZFP36L1, ST13, ERV3-1, EIF4EBP2, ANKUB1, TRIM23, TRIOBP, H2BC18, ZNF626, KEAP1, LSR, FSTL5, GARIN5A,
PDCD6IP, TNFRSF10B, PLXNB1, TXNIP, TMEM18, PNP, KDM5A, AHDC1, FLVCR2, INTS5, TMEM163

Decreased expression (90):
IGSF10, SCTR, DAPK1, SF3A3, IMP3, PNRC1, PCSK2, IGFL3, NDUFA1, MST1R, CELF4, RASL10A, NPB, CABP4, PNMA8B, TIMM8B, NUDT18, UNC93A, GDF6, TMEM225B, VCX3B, PAX6, DRICH1, TINAGL1, OVOL3,
C10orf67, PTX3, COL19A1, CHCT1, ACSBG2, LCP1, AMDHD1, FGF18, GFY, MMP12, C20orf144, CCDC78, GLB1L2, PEAK1, PTEN, CKMT1B, PTPRA, RPS26, ENPP2, EBF3, ESR1, HES4, KTI12, ARV1, COX7A2,
CYTIP, PLCB1, ABLIM3, SPON2, STOX2, KCNRG, MMP28, METTL23, CAD, TEK, CACNG6, MYLK4, PEX11G, MRPL3, TRIM17, ZBTB32, C6orf52, ATG101, ADM, MINDY3, USP47, GCN1, ATP6V1E1, NBPF9, ZNF217,
WDR31, SLC7A1, CROT, DNALI1, MMP14, HEATR1, SHC1, DERL1, RHOU, DMAP1, SBK2, APBA2, MMAB, UCHL1, OR52A1
